Organism: Homo sapiens
Source: Harmonizome dataset NIBR DRUG-seq U2OS MoA Box Gene Expression Profiles
Set type: drug perturbation
Association: gene-drug perturbation associations by differential expression of gene following drug perturbation
Measurement: gene expression by RNA-seq

Increased expression (1):
LTA

Decreased expression (11):
LONP2 TTI1 JPT1 ACTR10 IFNAR1 RAP1GAP2 CITED2 PLIN3 DAND5 COTL1 ETNK2

Gene list: BA-15-LA22_1uM
Dose=1uM (Novartis)
